Organism: Homo sapiens
Source: Enrichr library LINCS L1000 Chem Pert
Set type: genes differentially expressed after treatment with a drug or compound
Resource: https://clue.io/

Up-regulated or higher (45):
TAF1A, C2CD5, UTP25, CACNA1I, BNC2, ARID5B, CYP2W1, CCND2, APEH, SLC27A3, STK10, GPRASP3, BMP8A, BTF3P11, IGHM, HUNK, CBLL1, ADH5, DECR2, HUS1, CLDN7, CALCRL, CTRB2, MLNR, ZNF821,
FBXO9, FBXL12, BRD3OS, CEP76, CPSF7, ASRGL1, PTPRF, CCL25, CLCNKB, KIF17, DYNC1LI2, BCL10, ZNF132, ACTL7A, TRIM13, AKAP9, RAD50, HSD17B11, GREM2, DHRS12

Down-regulated or lower (22):
PTPRK, CDC45, CCND3, COG7, ZWILCH, DENND3, ZNF586, ASGR1, NOTCH1, CLEC1B, IKBKB, CPNE6, ANK2, TSPAN3, TUBB6, CD320, DIAPH3, MELK, ALDOA, DCAF7, OLFML2B, EPHA3

Gene list: CPC013 MCF7 6H-s-8599-10.0
